Organism: Homo sapiens
Source: Enrichr library LINCS L1000 Chem Pert Consensus Sigs
Set type: genes differentially expressed after treatment with a drug or compound
Resource: https://maayanlab.cloud/sigcom-lincs/#/Download

Up-regulated or higher (247):
ABAT, ABCA8, ACAA2, ACAT1, ADAM12, ADCY9, ADD3, ADH1B, AKR1B10, AKT3, ALDH8A1, ALG8, ANKRD1, ANXA6, AOX1, APOBEC3B, AQP1, ARHGAP32, ARHGEF40, ARL6IP1, ART3, ASPA, ASPN, ATP6V1D, ATP8B4,
AZU1, BBOX1, BCL2A1, BDH2, BEX1, C7, CALB2, CALCA, CAP2, CCN1, CCN2, CCP110, CD36, CDC20, CDH19, CDH2, CDS2, CES3, CHEK1, CHGB, CHRDL1, CIAPIN1, CILP, COBL, COL14A1,
COL4A6, COL5A2, COPS7A, CRISP3, CRISPLD2, CRYAB, CX3CR1, CXCL12, CXCL6, CYP26B1, CYP4F3, DDX10, DDX21, DKK1, DLC1, DNAJC1, DOK5, DZIP1, E2F2, EFHD1, EIF5B, ELAVL2, ENPEP, ESR1, ETS1,
FAP, FBXO11, FEN1, FMO1, FRZB, G0S2, GALNT10, GALNT14, GBA3, GGCT, GLIPR1, GMDS, GOLGA8H, GPR65, GPX3, GRB14, GULP1, HLA-DPB1, HSPA1A, ID4, IFI16, IFIT1, IGF1, IGFBP4, IGLL1,
IL33R, IL6, IL6R, IL7R, INHBA, IRX5, KCNJ15, KCNJ16, KDSR, KRT14, KRT7, L1TD1, LAMB1, LAMP5, LAPTM4A, LAPTM4B, LHFPL6, LMCD1, LRP2, MAGEA1, MAGEA12, MAGEA3, MAGEA6, MAMLD1, MFAP2,
MGAM, MGP, MT1E, MT1F, MT1H, MT1HL1, MT2A, MYBL1, NAT1, NFASC, NFIB, NHERF1, NOLC1, NOTCH2, NPR3, NPY1R, NREP, NUP85, NUP93, OLFM4, ORC6, PAF1, PAGE1, PAK1, PAPPA,
PBX1, PCLAF, PCNA, PCSK1, PCYOX1, PDE1A, PDZK1, PEG10, PGR, PLAAT3, PLIN1, PLK1, PLK2, PLSCR3, POGLUT2, POLR3G, POP5, POSTN, PPA1, PRDX2, PRR11, PRTN3, PTPRN2, PTX3, RBBP8,
RBP4, RBPMS, RET, RFWD3, RHOBTB3, RNF24, ROPN1B, RPA3, RPS26, S100A12, SARAF, SCG3, SCGB1D2, SCGB2A2, SCRG1, SELENOP, SERPINA1, SERPINA6, SERPINE2, SETD6, SEZ6L2, SFRP1, SGCE, SHCBP1, SKAP2,
SLC16A4, SLC17A3, SLC1A1, SLC24A3, SLC39A14, SLC47A1, SLCO4C1, SLIT2, SNX7, SQOR, STARD13, STK10, STUB1, TAGLN, TASOR2, TCN1, TENT5C, TFF1, TFF3, TFPI, TFPI2, THBS2, THSD7A, TMCC2, TMT1A,
TNC, TNFAIP6, TNS3, TOX, TPBG, TPK1, TRHDE, TRMT112, TRPS1, TYMS, UGT2B28, UNG, VCAM1, VCAN, VPS28, VPS35, WWP2, XPO7, YME1L1, ZNF160, ZNF512B, ZNF586

Down-regulated or lower (245):
VEGFA, HBB, ACKR3, ATXN1, HMOX1, WSB2, IRF9, COLEC12, LAD1, USP18, HOXB13, NKX3-1, MECOM, NMU, ESRP1, NUDT4, SLC7A5, KCNN4, IER5, ATF3, SLCO4A1, NFE2L3, LYZ, RNH1, GPNMB,
FABP5, IL1R2, MOSPD1, IFITM1, PERP, YBX3, SLC7A8, KLK3, ITGB4, MSMO1, CTNNB1, CCDC59, MKNK1, CLDN4, NVL, SAT1, PIN1, TCEAL9, DLK1, TMEM204, REEP1, BCL11A, TARBP1, RNASE1, PEA15,
GPX2, PIK3CA, PRSS8, PSAT1, TUFT1, FBXO28, SRC, PLD3, SLC7A11, EIF2S3, TMSB15A, CRYM, LRP10, CIB1, MYRF, RAMP1, SHTN1, TCF4, CXCL2, SPTBN1, NT5DC2, PLA2G7, RAB9A, SPRY1, MUC4,
F3, VPS37C, TRAPPC3, CEP68, GSTP1, ADO, TRIB3, ERMP1, DEGS1, ID1, POF1B, REG1A, UBE2L6, STEAP1, CD9, ANKRD49, ADAMDEC1, COX7A1, APOL1, CDK19, DPYSL3, VAMP4, HOXB7, MMP12, SINHCAF,
ZBED1, IL20RA, TSPYL5, MDK, ELF3, CEMIP, LEF1, SLAMF7, NDRG1, SERPINB9, PIR, NGRN, MORC4, NRN1, TMPRSS4, TGM2, GADD45A, TGFBI, EMP1, KLK2, HSPB7, RAP2C, TMEM268, CSTA, CHN1,
CALR, MME, LCP1, SCD, ACTC1, TMC5, ATP2A2, APOC1, PIEZO1, DHRS3, ACACA, CD46, COL4A5, RNASET2, ETS2, PRAME, FXYD3, SLC25A14, CCDC6, ATF4, ABCC1, ELF4, CHST2, BTG1, ARHGEF3,
GRHL2, ITGAV, RNF43, JUNB, PCP4, RELB, LAMB3, SEMA3C, MOAP1, STK26, TSPAN6, TPST2, IFITM3, ASNS, DDIT3, GDF15, HLA-DQA1, FIS1, CCNB1IP1, TMOD1, CHAC1, PTGS2, SLC2A1, IDH1, ITPR1,
TMPRSS2, CEBPG, TAGLN2, AP5M1, SEMA5A, ZNF266, DNASE2, SOCS1, HIC2, IL1R1, COCH, WLS, CD44, SLC7A1, IDO1, SERINC5, MAOA, SLC12A2, LCN2, BIK, FILIP1L, TIMM9, IGFBP2, RUBCNL, ARF3,
LGR5, SLC44A4, GABRE, MSMB, CCDC86, BASP1, KCNQ1, RGCC, RALGDS, CASP8, KLK8, FZD6, ABLIM1, S100A8, ME1, CXCR4, DNAJB2, PDP1, IFNAR1, FTH1, ARMCX3, CTSH, CKB, DES, CSNK1A1,
ALDH1A2, MAP3K5, TSPAN8, ADM, GMPR, HEBP2, CSTB, FAM3C, NELL2, S100P, GSN, SCML1, SLC3A2, SYBU, CD99, CD55, HEPH, WEE1, CBS, TNFRSF21

Gene list: Hydrastine
